Organism: Homo sapiens
Source: Harmonizome dataset LINCS L1000 CMAP Signatures of Differentially Expressed Genes for Small Molecules
Set type: small molecule perturbation
Association: gene-small molecule associations by differential expression of gene following small molecule perturbation
Measurement: gene expression by L1000 assay

Increased expression (21):
- L1CAM (L1 cell adhesion molecule)
- LAMP5 (lysosome associated membrane protein 5)
- THBS2 (thrombospondin 2)
- ZNF586 (zinc finger protein 586)
- MX1 (MX dynamin like GTPase 1)
- IFIT1 (interferon induced protein with tetratricopeptide repeats 1)
- THBS1 (thrombospondin 1)
- FST (follistatin)
- SCGB2A1 (secretoglobin family 2A member 1)
- CDC42EP3 (CDC42 effector protein 3)
- FSD1 (fibronectin type III and SPRY domain containing 1)
- GOLGA4 (golgin A4)
- APBB2 (amyloid beta precursor protein binding family B member 2)
- CD55 (CD55 molecule (Cromer blood group))
- CD24 (CD24 molecule)
- PAPSS2 (3'-phosphoadenosine 5'-phosphosulfate synthase 2)
- AMDHD2 (amidohydrolase domain containing 2)
- TNNT1 (troponin T1, slow skeletal type)
- CDKN1C (cyclin dependent kinase inhibitor 1C)
- HERC5 (HECT and RLD domain containing E3 ubiquitin protein ligase 5)
- TMSB15A (thymosin beta 15A)

Decreased expression (16):
AKR1B10 ANXA1 BIK CXCL5 DDX3Y EIF1AY GSN KDM5D KYNU LTBP1 MET MSMO1 PAIP1 RPS4Y1 SQLE TCN1

Gene list: BRD-K12120659_-666_MCF7_6.0_h_10.0_um
